# CPC007 MCF7 6H-BRD-K95196255-10.0

Organism: Homo sapiens
Source: Enrichr library LINCS L1000 Chem Pert
Set type: genes differentially expressed after treatment with a drug or compound
Resource: https://clue.io/

Up-regulated or higher (49):
- AASS (aminoadipate-semialdehyde synthase)
- C19orf53 (chromosome 19 open reading frame 53)
- GADD45B (growth arrest and DNA damage inducible beta)
- GRM1 (glutamate metabotropic receptor 1)
- AGL (amylo-alpha-1,6-glucosidase and 4-alpha-glucanotransferase)
- BCAT2 (branched chain amino acid transaminase 2)
- AKR1C3 (aldo-keto reductase family 1 member C3)
- ASPH (aspartate beta-hydroxylase)
- KIR3DL1 (killer cell immunoglobulin like receptor, three Ig domains and long cytoplasmic tail 1)
- ERAL1 (Era like 12S mitochondrial rRNA chaperone 1)
- DMPK (DM1 protein kinase)
- GTF2H3 (general transcription factor IIH subunit 3)
- KIRREL1 (kirre like nephrin family adhesion molecule 1)
- ASMTL (acetylserotonin O-methyltransferase like)
- CPD (carboxypeptidase D)
- PRCP (prolylcarboxypeptidase)
- GHRHR (growth hormone releasing hormone receptor)
- STIMATE (STIM activating enhancer)
- NPHP4 (nephrocystin 4)
- ABCA4 (ATP binding cassette subfamily A member 4)
- PAX8 (paired box 8)
- COLGALT2 (collagen beta(1-O)galactosyltransferase 2)
- TLCD3A (TLC domain containing 3A)
- APBA1 (amyloid beta precursor protein binding family A member 1)
- DCAF11 (DDB1 and CUL4 associated factor 11)
- DCK (deoxycytidine kinase)
- GHR (growth hormone receptor)
- EPOR (erythropoietin receptor)
- DCAF6 (DDB1 and CUL4 associated factor 6)
- DMWD (DM1 locus, WD repeat containing)
- BIRC2 (baculoviral IAP repeat containing 2)
- NKAPD1 (NKAP domain containing 1)
- CCDC59 (coiled-coil domain containing 59)
- CD300A (CD300a molecule)
- TCP11L1 (t-complex 11 like 1)
- COMT (catechol-O-methyltransferase)
- FAIM (Fas apoptotic inhibitory molecule)
- APC2 (APC regulator of Wnt signaling pathway 2)
- GRN (granulin precursor)
- ADH5 (alcohol dehydrogenase 5 (class III), chi polypeptide)
- ALDH3A2 (aldehyde dehydrogenase 3 family member A2)
- ABCF2 (ATP binding cassette subfamily F member 2)
- CD3E (CD3 epsilon subunit of T-cell receptor complex)
- TANK (TRAF family member associated NFKB activator)
- PTK2B (protein tyrosine kinase 2 beta)
- JPT2 (Jupiter microtubule associated homolog 2)
- CREB1 (cAMP responsive element binding protein 1)
- C11orf71 (chromosome 11 open reading frame 71)
- DBP (D-box binding PAR bZIP transcription factor)

Down-regulated or lower (35):
- ACTL7B (actin like 7B)
- ACTL8 (actin like 8)
- AKAP13 (A-kinase anchoring protein 13)
- ALDOC (aldolase, fructose-bisphosphate C)
- ANKRD36BP2 (ankyrin repeat domain 36B pseudogene 2)
- APMAP (adipocyte plasma membrane associated protein)
- ASB1 (ankyrin repeat and SOCS box containing 1)
- ASB4 (ankyrin repeat and SOCS box containing 4)
- ATP2A3 (ATPase sarcoplasmic/endoplasmic reticulum Ca2+ transporting 3)
- ATP6V0C (ATPase H+ transporting V0 subunit c)
- BLNK (B cell linker)
- BLOC1S1 (biogenesis of lysosomal organelles complex 1 subunit 1)
- CCHCR1 (coiled-coil alpha-helical rod protein 1)
- CCNC (cyclin C)
- CCNH (cyclin H)
- CD3G (CD3 gamma subunit of T-cell receptor complex)
- CHML (CHM like Rab escort protein)
- CSNK1G1 (casein kinase 1 gamma 1)
- DCAF8 (DDB1 and CUL4 associated factor 8)
- DNTTIP2 (deoxynucleotidyltransferase terminal interacting protein 2)
- EPB41L2 (erythrocyte membrane protein band 4.1 like 2)
- ERAP1 (endoplasmic reticulum aminopeptidase 1)
- GINS2 (GINS complex subunit 2)
- HESX1 (HESX homeobox 1)
- LPAL2 (lipoprotein(a) like 2 (pseudogene))
- LPGAT1 (lysophosphatidylglycerol acyltransferase 1)
- MACF1 (microtubule actin crosslinking factor 1)
- NRIP3 (nuclear receptor interacting protein 3)
- PDE4DIP (phosphodiesterase 4D interacting protein)
- PMS2P3 (PMS1 homolog 2, mismatch repair system component pseudogene 3)
- UGDH (UDP-glucose 6-dehydrogenase)
- VIPAS39 (VPS33B interacting protein, apical-basolateral polarity regulator, spe-39 homolog)
- ZNF783 (zinc finger protein 783)
- ZNHIT2 (zinc finger HIT-type containing 2)
- ZNHIT6 (zinc finger HIT-type containing 6)
